# Allopurinol_HepG2/C3A

Organism: Homo sapiens
Source: Harmonizome dataset Tahoe Therapeutics Tahoe 100M Perturbation Atlas
Set type: drug perturbation
Association: gene-drug perturbation associations by differential expression of gene following drug perturbation
Measurement: gene expression by RNA-seq

Allopurinol perturbation in HepG2/C3A cell line (Tahoe Therapeutics)

Increased expression (100):
SPTBN1 IGF2 SERPINE1 APOB EEF2 DSPP HSP90B1 ELL2 TNFAIP3 HSP90AB1 EIF3A ERRFI1 GPAM FNDC3B HSP90AA1 SORL1 GBE1 TBC1D22A PLOD2 ZMIZ1 GFPT1 FN1 ID2 HSPH1 CANX
BHLHE40 ESYT2 MDM2 SOD2 CRY1 TF NPM1 FTH1 VEGFA SF3B1 C3 HIVEP2 SYNE1 PCBP2 KDM7A HSPD1 PTPRM EPS8 FAM13A RALGAPA2 DNAJB1 SKI EEF1A1 NKD1 EIF4B
AFDN PEG3 NFE2L1 DNAJC5 SPAG9 GDF15 UBR4 DDIT4 PTTG1IP ETS2 PTP4A1 RAI14 NEDD9 TMEM51 IL1RAP TNS1 MTSS1 CAMTA1 MACF1 SMAD3 YTHDC1 ERC1 IQSEC1 CHD6 TPST1
SCAF8 IGFBP1 MTUS1 OPTN FOS ITIH2 AFF1 TOP1 ZC3H13 COBL TRAK1 ZFP36L2 VPS54 MYH9 YWHAE VAPA FAF1 KCMF1 RICTOR OGA RUNX1 HP1BP3 PTK2 HSPA1A GLG1

Decreased expression (100):
- SERPINA1 (serpin family A member 1)
- SERPINA3 (serpin family A member 3)
- MT2A (metallothionein 2A)
- GAPDH (glyceraldehyde-3-phosphate dehydrogenase)
- TMSB10 (thymosin beta 10)
- APOA2 (apolipoprotein A2)
- TIMP1 (TIMP metallopeptidase inhibitor 1)
- AKAP12 (A-kinase anchoring protein 12)
- GPC6 (glypican 6)
- PLCB1 (phospholipase C beta 1)
- VCL (vinculin)
- SLC38A2 (solute carrier family 38 member 2)
- HMGA1 (high mobility group AT-hook 1)
- RPS24 (ribosomal protein S24)
- STAT1 (signal transducer and activator of transcription 1)
- TPT1 (tumor protein, translationally-controlled 1)
- RPS8 (ribosomal protein S8)
- ZBTB20 (zinc finger and BTB domain containing 20)
- MARCKS (myristoylated alanine rich protein kinase C substrate)
- RPL23 (ribosomal protein L23)
- LRMDA (leucine rich melanocyte differentiation associated)
- RPL11 (ribosomal protein L11)
- ENO1 (enolase 1)
- RPS21 (ribosomal protein S21)
- DCBLD2 (discoidin, CUB and LCCL domain containing 2)
- RPL35A (ribosomal protein L35a)
- NPAS2 (neuronal PAS domain protein 2)
- SAMD4A (sterile alpha motif domain containing 4A)
- RPS6 (ribosomal protein S6)
- EHBP1 (EH domain binding protein 1)
- IFI6 (interferon alpha inducible protein 6)
- S100A9 (S100 calcium binding protein A9)
- EGR1 (early growth response 1)
- FTL (ferritin light chain)
- ROBO1 (roundabout guidance receptor 1)
- IFITM1 (interferon induced transmembrane protein 1)
- DST (dystonin)
- LRRTM4 (leucine rich repeat transmembrane neuronal 4)
- PTCHD4 (patched domain containing 4)
- RPS19 (ribosomal protein S19)
- ISG15 (ISG15 ubiquitin like modifier)
- RPS23 (ribosomal protein S23)
- FRMD5 (FERM domain containing 5)
- GPC3 (glypican 3)
- PKM (pyruvate kinase M1/2)
- POTEF (POTE ankyrin domain family member F)
- TPM4 (tropomyosin 4)
- DLC1 (DLC1 Rho GTPase activating protein)
- RNF213 (ring finger protein 213)
- GMDS (GDP-mannose 4,6-dehydratase)
- RPLP1 (ribosomal protein lateral stalk subunit P1)
- TXNIP (thioredoxin interacting protein)
- RPL37A (ribosomal protein L37a)
- RPL9 (ribosomal protein L9)
- MT1X (metallothionein 1X)
- GNAS (GNAS complex locus)
- RPL28 (ribosomal protein L28)
- B2M (beta-2-microglobulin)
- RPS29 (ribosomal protein S29)
- HLA-A (major histocompatibility complex, class I, A)
- SCN9A (sodium voltage-gated channel alpha subunit 9)
- RPL37 (ribosomal protein L37)
- RPL34 (ribosomal protein L34)
- IFI27 (interferon alpha inducible protein 27)
- ITGAV (integrin subunit alpha V)
- RPL27 (ribosomal protein L27)
- LOC112694756 (uncharaterized LOC112694756)
- RPS14 (ribosomal protein S14)
- RPS27A (ribosomal protein S27a)
- RPLP2 (ribosomal protein lateral stalk subunit P2)
- IFITM3 (interferon induced transmembrane protein 3)
- TMEM123 (transmembrane protein 123)
- RPL19 (ribosomal protein L19)
- RPS12 (ribosomal protein S12)
- RPL31 (ribosomal protein L31)
- CCL20 (C-C motif chemokine ligand 20)
- APLP2 (amyloid beta precursor like protein 2)
- AMBP (alpha-1-microglobulin/bikunin precursor)
- RIGI (RNA sensor RIG-I)
- RPS17 (ribosomal protein S17)
- ADAR (adenosine deaminase RNA specific)
- ANKRD17 (ankyrin repeat domain 17)
- SOX5 (SRY-box transcription factor 5)
- RAB1A (RAB1A, member RAS oncogene family)
- RPL35 (ribosomal protein L35)
- TM4SF1 (transmembrane 4 L six family member 1)
- RPL5 (ribosomal protein L5)
- KLF6 (KLF transcription factor 6)
- RPS16 (ribosomal protein S16)
- CKAP4 (cytoskeleton associated protein 4)
- ASPH (aspartate beta-hydroxylase)
- ITGA1 (integrin subunit alpha 1)
- ATP1A4 (ATPase Na+/K+ transporting subunit alpha 4)
- SLC2A3 (solute carrier family 2 member 3)
- CST3 (cystatin C)
- ACTR3 (actin related protein 3)
- RPS10 (ribosomal protein S10)
- SPATS2L (spermatogenesis associated serine rich 2 like)
- ETFB (electron transfer flavoprotein subunit beta)
- GLRX (glutaredoxin)
